# DAB2

Organism: Homo sapiens
Source: Harmonizome dataset LINCS L1000 CMAP CRISPR Knockout Consensus Signatures
Set type: gene perturbation
Association: gene-gene associations by differential expression of gene A following perturbation of gene B
Measurement: gene expression by L1000 assay

Dab, mitogen-responsive phosphoprotein, homolog 2 (Drosophila). This gene encodes a mitogen-responsive phosphoprotein. It is expressed in normal ovarian epithelial cells, but is down-regulated or absent from ovarian carcinoma cell lines, suggesting its role as a tumor suppressor. This protein binds to the SH3 domains of GRB2, an adaptor protein that couples tyrosine kinase receptors to SOS (a guanine nucleotide exchange factor for Ras), via its C-terminal proline-rich sequences, and may thus modulate growth factor/Ras pathways by competing with SOS for binding to GRB2. Alternatively spliced transcript variants encoding different isoforms have been found for this gene. [provided by RefSeq, Oct 2011] (NCBI Entrez Gene Database, 1601)

Increased expression (250):
HOPX, CHI3L1, LTF, NT5DC2, GSTA4, SSBP2, KIF20A, BIRC5, PRF1, RPS4Y1, PRMT1, CD320, SELENOP, IL2RB, APMAP, SELENBP1, IMPA2, UBE2S, COLEC12, KANK2, EIF1AY, TMEM158, DLGAP5, SDC2, SLC1A3,
NES, AKR7A2, HPGD, PSMD3, SNCA, OGFOD3, NUSAP1, CSRP3, ELP5, MKNK1, SUB1, RXRA, PRUNE1, SLIT2, KDM5D, ENPP2, ZNF274, GCLC, RHOA, ELP1, SRD5A1, GRIA2, G6PD, P3H2, ACTC1,
GARS1, FAM30A, PMP22, LY6D, CD8A, LGR5, CAMK1, HMG20B, EZH2, PLA2G2A, NFATC3, VPS72, GZMH, FIS1, KLHDC3, TOP2A, SNRPB, CAPNS1, P4HB, PRC1, SHOX2, LAMA4, POLR2L, ENO2, XCL1,
RAPSN, SLC25A11, EFNB2, FAM3C, UBE2M, DUSP2, CHKB, BCHE, TGFBI, PRR5, SERPINB3, XPO7, RPA1, NREP, FABP7, KRT1, LMNB2, TSKU, GZMA, UBL3, IFITM3, ANGPT1, ALDH3A2, TMSB15A, SETMAR,
MYBPC1, CCL5, ADA, BNIP3, GSAP, TK1, RFC2, METRN, F12, AUTS2, PRDX2, PIN1, SCGB1A1, CCDC86, CD151, EPHB2, MED22, PRPF19, COL1A2, MB, BCAT2, SERPINE2, SKP2, FZD2, TTN,
MOXD1, PGC, KLRK1, SERPINF1, HACD1, ATP8A1, CD99, PRPF31, CCL4, LYPD3, ME1, FANCL, DENND2B, PKIG, EMP3, LRBA, SPRY1, TCTA, SPON2, CYP1B1, PYCR1, KLRD1, EPHX2, SFN, RBM3,
CD2, FXYD1, PTK7, NAPA, ALDH3A1, NDUFA3, FCER2, SMARCD2, KRT16, S100A9, AKR1B10, KCNK3, TSPAN6, ELN, PMF1, MCM6, CSRP2, MEOX2, EML3, LOXL1, GSTT1, EIF2AK2, CDK19, NUCB1, SLC6A8,
PAFAH1B3, CENPU, GZMB, ABHD17A, CYP27A1, BLVRB, RTN2, FPGS, CAPZB, PLPP3, PIMREG, APOBEC3G, NMT2, VSNL1, SASH3, SLC2A4RG, PTP4A3, ADORA2B, UBB, TXNIP, CNTNAP2, BIN2, MMP9, BCL11A, CHI3L2,
CD84, HTR3A, PTCH1, RACGAP1, DBF4, CHST12, BRIX1, SDHAF3, NMU, CYB5A, SNAP25, TUSC3, CSK, SEMA4C, PACSIN3, TMEM109, PPP2R1A, PITX1, PAK4, LAT2, ANOS1, MRPL12, ALDH1A2, AKT1, PTN,
TDO2, BANK1, S100A8, ITGAE, SOX11, PPL, CD81, MCOLN1, FGFR3, COX16, PLCB3, CA11, HSPB7, SFTPB, CA9, MAD2L1, DNM1, NIBAN1, DMPK, XYLT1, DDOST, MAGED1, DIXDC1, AQP4, PPIC

Decreased expression (250):
HSPA1A, TFPI2, AREG, LSM5, CDKN1A, SERPINA1, ANXA1, NT5E, TM4SF1, STXBP2, ADIRF, HSPH1, PLAAT3, RPS27L, SPINK1, IFI27, SGK1, BEX4, IL6ST, ARHGAP29, RRS1, MMD, LXN, SCGB2A1, RGCC,
RIPK2, EPCAM, THBS1, G0S2, SLC30A1, CPE, ELF1, MRPL18, BAG3, IGF1R, DDX21, RBM34, FN1, NPY1R, PELI1, ATF3, CDV3, DHRS2, LAMC2, IFI6, THBS2, AMIGO2, MT1G, PPP1R16B, CA2,
GREM1, ATIC, MT1X, NOLC1, EIF2S3, MAP1LC3B, LGALS3BP, CAB39, HTRA1, CAST, RGS5, CCN2, SCUBE2, DNAJB4, PABPC4, CXCL8, MYO1B, SLC20A1, SERPINA5, PDCD4, SWAP70, DUSP3, DOCK9, TIPARP, KRT23,
HSPD1, SCGB2A2, KCNJ16, SLC38A2, MT1H, ISG15, ALCAM, SLC6A14, CD36, DEFB1, IGFBP5, MAP4K4, CHAC1, SP100, TRIM22, CXCL2, CXCL14, FABP4, HSPA6, IGF2BP2, SNAI2, SIRPA, NGRN, UQCRB, MT1F,
KRT8, CAMK2N1, PLLP, XIC, CLC, ATP6V0B, SGCE, TSPAN8, PMAIP1, SLC18A1, EIF5A, PEG3, CX3CL1, COL10A1, ID3, CXCL12, RPS26, CNIH4, TOB1, CD93, ADGRL4, LEFTY1, SLCO3A1, TBL1XR1, LRRFIP1,
TPP1, ATP6V1H, CDH1, AHCY, IL1R1, INHBA, ASRGL1, CEBPD, NAV2, H2AC6, MT1HL1, DKK3, AOC1, BAMBI, SAT1, GNG5, S100A10, ZNF721, FOSB, HSD11B2, SLC31A2, LINC00623, WWC1, HMGA1, MYH10,
STC1, GSTM3, SLC2A10, LMO2, MARCKS, TCP1, CEACAM1, ACAT2, HMGA2, TNFRSF10B, SLC39A8, EIF6, CFD, GOLGA8A, BIRC3, ATP8B1, BTG3, KLK10, FILIP1L, KIAA0040, PNN, MT2A, SST, TP53I3, ZBTB16,
BRCA1, SPRED2, PTP4A1, MT1M, CLIC5, PLIN2, PRRG1, JAG1, MPO, DNAJC12, DKK1, GPRC5A, RNF128, XBP1, SERPINE1, ZNF281, VAMP8, ADGRG6, VWF, MVP, ATP6V1C1, PSMA7, PBLD, CFB, MBD1,
SEC11A, MBD2, SERPINB2, RNF7, HACD2, EVI2A, ISG20, TSPAN3, FOXJ3, ZNF165, AZIN1, RTCA, PHLDA1, IER5, APOLD1, AZU1, WARS1, GTF2H2B, CEACAM6, PIP4K2C, GCH1, SP110, NFU1, ARHGEF2, CEBPB,
UQCRH, DNAJB1, GDF15, AGTR1, ACTA2, GNG11, STEAP1, NUP93, ALDOB, YWHAZ, MFAP3L, ACKR3, MIR22HG, VNN1, SH3BP4, RGS4, WIPI1, MYO1C, HEY1, ATP5F1E, MGLL, HSPE1, UPP1, PABPC3, SARAF

Link: https://ncbi.nlm.nih.gov/gene/1601
